Set: CRCGN016_MCF10A.WT.HP_24H:B23
Species: Homo sapiens
Database: Harmonizome dataset Carcinogenome Chemical Perturbation Carcinogenicity Signatures
Description: chlorambucil 33.19 um perturbation at 24 h in MCF10A.WT.HP (Carcinogenome)
Set type: small molecule perturbation
Association: gene-small molecule perturbation associations by differential expression of gene following small molecule perturbation
Measurement: gene expression by L1000 assay

Increased expression (94):
CDPF1 RGS2 HERC6 ST6GALNAC2 DDB2 CAPN1 NOTCH1 STAP2 TCEA2 ABHD6 SLC2A6 MVP LRP10 MINDY1 SLC25A14 TUBB6 BAX FDXR MUC1 UBE2L6 MXRA5 PIEZO1 PITPNM1 PTGS2 AGR2
NPDC1 STXBP1 SKIC2 ADRB2 LSR INPP1 AMT OGDH SPRR3 POLD4 KRT6A PYCARD LGALS9C TRIM22 CKMT1A MICAL1 TIGAR DECR1 SLC9A1 ECM1 ATP13A2 TP53I3 NSDHL SPRR1B ZMAT3
SRC SESN1 MICALL1 NBEAL2 DGKA IRF6 SUGCT TPM1 KRT34 INPP4B MDM2 LINC02762 PLA2G15 GHR TMEM120B SERPINB7 GPR87 PDLIM1 CHAF1A PTK2B SHFL RAB17 TSPAN1 DTX2 CYB5R1
GMNN TM7SF2 EPHA2 YIPF1 ARMCX1 SPRR1A CCND3 LOC102724428 PERP GPC1 TICAM1 TEX2 FGFBP1 TBC1D9 RHCG COMP SCPEP1 REEP2 ELMO3

Decreased expression (136):
- CDC20 (cell division cycle 20)
- UBE2C (ubiquitin conjugating enzyme E2 C)
- KIF20A (kinesin family member 20A)
- PLK1 (polo like kinase 1)
- PUF60 (poly(U) binding splicing factor 60)
- KIF14 (kinesin family member 14)
- CCNB2 (cyclin B2)
- PSRC1 (proline and serine rich coiled-coil 1)
- NCAPD2 (non-SMC condensin I complex subunit D2)
- CLPX (caseinolytic mitochondrial matrix peptidase chaperone subunit X)
- LBR (lamin B receptor)
- TOP2A (DNA topoisomerase II alpha)
- ARID4B (AT-rich interaction domain 4B)
- TOMM34 (translocase of outer mitochondrial membrane 34)
- DEPDC1 (DEP domain containing 1)
- KDM3A (lysine demethylase 3A)
- AURKA (aurora kinase A)
- CCNB1 (cyclin B1)
- HOXA5 (homeobox A5)
- CENPA (centromere protein A)
- CCNA2 (cyclin A2)
- BIRC5 (baculoviral IAP repeat containing 5)
- AURKB (aurora kinase B)
- TIMM9 (translocase of inner mitochondrial membrane 9)
- DLGAP5 (DLG associated protein 5)
- DNAJA3 (DnaJ heat shock protein family (Hsp40) member A3)
- MTERF3 (mitochondrial transcription termination factor 3)
- THAP11 (THAP domain containing 11)
- PAICS (phosphoribosylaminoimidazole carboxylase and phosphoribosylaminoimidazolesuccinocarboxamide synthase)
- CDKN3 (cyclin dependent kinase inhibitor 3)
- PPP2R3C (protein phosphatase 2 regulatory subunit B''gamma)
- DDIT4 (DNA damage inducible transcript 4)
- ABCE1 (ATP binding cassette subfamily E member 1)
- CDCA8 (cell division cycle associated 8)
- CDCA3 (cell division cycle associated 3)
- ASPM (assembly factor for spindle microtubules)
- FBXO5 (F-box protein 5)
- CNDP2 (carnosine dipeptidase 2)
- ZNF7 (zinc finger protein 7)
- CETN3 (centrin 3)
- PBK (PDZ binding kinase)
- XPO7 (exportin 7)
- KIF23 (kinesin family member 23)
- ANAPC10 (anaphase promoting complex subunit 10)
- RPS5 (ribosomal protein S5)
- HJURP (Holliday junction recognition protein)
- NEK2 (NIMA related kinase 2)
- S100A4 (S100 calcium binding protein A4)
- KIF18A (kinesin family member 18A)
- SNUPN (snurportin 1)
- MTHFD2 (methylenetetrahydrofolate dehydrogenase (NADP+ dependent) 2, methenyltetrahydrofolate cyclohydrolase)
- LANCL2 (LanC like glutathione S-transferase 2)
- TPX2 (TPX2 microtubule nucleation factor)
- PIMREG (PICALM interacting mitotic regulator)
- KIF4A (kinesin family member 4A)
- HMMR (hyaluronan mediated motility receptor)
- ZNF146 (zinc finger protein 146)
- CDC25C (cell division cycle 25C)
- BRIX1 (biogenesis of ribosomes BRX1)
- PARP1 (poly(ADP-ribose) polymerase 1)
- AIMP2 (aminoacyl tRNA synthetase complex interacting multifunctional protein 2)
- NDC80 (NDC80 kinetochore complex component)
- SUMF2 (sulfatase modifying factor 2)
- DNM1 (dynamin 1)
- TSEN2 (tRNA splicing endonuclease subunit 2)
- RPS6KA1 (ribosomal protein S6 kinase A1)
- EBNA1BP2 (EBNA1 binding protein 2)
- KIF11 (kinesin family member 11)
- SRP72 (signal recognition particle 72)
- TRIB3 (tribbles pseudokinase 3)
- TTK (TTK protein kinase)
- TMA16 (translation machinery associated 16 homolog)
- CCNF (cyclin F)
- CENPF (centromere protein F)
- NARS2 (asparaginyl-tRNA synthetase 2, mitochondrial)
- HEATR1 (HEAT repeat containing 1)
- NFKBIA (NFKB inhibitor alpha)
- OIP5 (Opa interacting protein 5)
- DPF2 (double PHD fingers 2)
- MKI67 (marker of proliferation Ki-67)
- PALS2 (protein associated with LIN7 2, MAGUK p55 family member)
- EZH2 (enhancer of zeste 2 polycomb repressive complex 2 subunit)
- SPDL1 (spindle apparatus coiled-coil protein 1)
- RASSF9 (Ras association domain family member 9)
- NRF1 (nuclear respiratory factor 1)
- RACGAP1 (Rac GTPase activating protein 1)
- MED28 (mediator complex subunit 28)
- GIN1 (gypsy retrotransposon integrase 1)
- CDCA4 (cell division cycle associated 4)
- KTN1 (kinectin 1)
- TLCD3A (TLC domain containing 3A)
- TSKU (tsukushi, small leucine rich proteoglycan)
- NEIL3 (nei like DNA glycosylase 3)
- ZNHIT6 (zinc finger HIT-type containing 6)
- ENPP2 (ectonucleotide pyrophosphatase/phosphodiesterase 2)
- CDKN1B (cyclin dependent kinase inhibitor 1B)
- MRPL19 (mitochondrial ribosomal protein L19)
- SKA1 (spindle and kinetochore associated complex subunit 1)
- ABT1 (activator of basal transcription 1)
- HILPDA (hypoxia inducible lipid droplet associated)
- COASY (Coenzyme A synthase)
- SOCS5 (suppressor of cytokine signaling 5)
- LRIG3 (leucine rich repeats and immunoglobulin like domains 3)
- BUB1 (BUB1 mitotic checkpoint serine/threonine kinase)
- GTF3C4 (general transcription factor IIIC subunit 4)
- CEBPA (CCAAT enhancer binding protein alpha)
- CYREN (cell cycle regulator of NHEJ)
- ZNF16 (zinc finger protein 16)
- CENPN (centromere protein N)
- METTL4 (methyltransferase 4, N6-adenosine)
- PSMG1 (proteasome assembly chaperone 1)
- LSM6 (LSM6 homolog, U6 small nuclear RNA and mRNA degradation associated)
- BOP1 (BOP1 ribosomal biogenesis factor)
- DBF4 (DBF4-CDC7 kinase regulatory subunit)
- CEP55 (centrosomal protein 55)
- ZMYM1 (zinc finger MYM-type containing 1)
- NUS1 (NUS1 dehydrodolichyl diphosphate synthase subunit)
- RBM28 (RNA binding motif protein 28)
- MRTO4 (MRT4 homolog, ribosome maturation factor)
- MAK16 (MAK16 homolog)
- BORA (BORA aurora kinase A activator)
- GNPDA1 (glucosamine-6-phosphate deaminase 1)
- NUSAP1 (nucleolar and spindle associated protein 1)
- TRIM58 (tripartite motif containing 58)
- ERCC6L (ERCC excision repair 6 like DNA helicase)
- MTDH (metadherin)
- BAG4 (BAG cochaperone 4)
- FBL (fibrillarin rRNA 2'-O-methyltransferase)
- USP7 (ubiquitin specific peptidase 7)
- KIAA0586 (KIAA0586)
- CNOT7 (CCR4-NOT transcription complex subunit 7)
- ENOPH1 (enolase-phosphatase 1)
- TMED5 (transmembrane p24 trafficking protein 5)
- CSTF1 (cleavage stimulation factor subunit 1)
- PPP1R8 (protein phosphatase 1 regulatory subunit 8)
- ARHGAP11A (Rho GTPase activating protein 11A)
